CPC012 NPC 24H-k784-3131-10.0
Homo sapiens, Enrichr library LINCS L1000 Chem Pert

Set type: genes differentially expressed after treatment with a drug or compound
Resource: https://clue.io/

Up-regulated or higher (69):
GPATCH3 DPF2 PLSCR2 DYNC1LI1 TFDP1 KCNMA1 CFH PLXNA1 ZNF329 MPZL1 NPHP4 NRTN SLC29A1 SRCAP SPINK2 EP300 SMC1A DNTTIP2 DICER1 GUF1 PLA2G2E GFAP DKK3 GOLPH3 IL22RA1
RIMS2 SOD2 MAP3K7 AAK1 PLXDC1 NRG1 PTMA KCNJ12 IPPK XK IGHM AOX1 CTF1 LEPR AKAP13 ENOPH1 PRX H2BC8 SLC30A10 IL6ST HSP90B1 ZNF586 CD80 PSORS1C2 SERPINB13
PHGDH PRNP ALG8 CA2 APOC1 HTR5A KLHL27 TNFRSF11B NQO2 HSPH1 FOXC2 ANKRD12 NEU2 RFX1 OLFML2B TDRD3 EIF4B PPFIBP2 PMM2

Down-regulated or lower (98):
- ABAT (4-aminobutyrate aminotransferase)
- ACAA2 (acetyl-CoA acyltransferase 2)
- ACAN (aggrecan)
- ADAM17 (ADAM metallopeptidase domain 17)
- ADI1 (acireductone dioxygenase 1)
- AJAP1 (adherens junctions associated protein 1)
- AKT1 (AKT serine/threonine kinase 1)
- ALDH7A1 (aldehyde dehydrogenase 7 family member A1)
- ALDOA (aldolase, fructose-bisphosphate A)
- AMIGO2 (adhesion molecule with Ig like domain 2)
- ANKMY1 (ankyrin repeat and MYND domain containing 1)
- ANKRD46 (ankyrin repeat domain 46)
- APEH (acylaminoacyl-peptide hydrolase)
- APRT (adenine phosphoribosyltransferase)
- ASPH (aspartate beta-hydroxylase)
- ATP6V1D (ATPase H+ transporting V1 subunit D)
- BABAM2 (BRISC and BRCA1 A complex member 2)
- BAIAP2L2 (BAR/IMD domain containing adaptor protein 2 like 2)
- BMAL1 (basic helix-loop-helix ARNT like 1)
- BNIP3L (BCL2 interacting protein 3 like)
- BRINP3 (BMP/retinoic acid inducible neural specific 3)
- BTC (betacellulin)
- BTG3 (BTG anti-proliferation factor 3)
- C2CD2 (C2 calcium dependent domain containing 2)
- CALM1 (calmodulin 1)
- CALM3 (calmodulin 3)
- CAPNS1 (calpain small subunit 1)
- CAPRIN1 (cell cycle associated protein 1)
- CCDC25 (coiled-coil domain containing 25)
- CCDC81 (coiled-coil domain containing 81)
- CCN2 (cellular communication network factor 2)
- CCND3 (cyclin D3)
- CD8B (CD8 subunit beta)
- CDK2 (cyclin dependent kinase 2)
- CEP85 (centrosomal protein 85)
- CFLAR (CASP8 and FADD like apoptosis regulator)
- CHD3 (chromodomain helicase DNA binding protein 3)
- CIAO1 (cytosolic iron-sulfur assembly component 1)
- CLEC1B (C-type lectin domain family 1 member B)
- CLEC7A (C-type lectin domain containing 7A)
- CLN3 (CLN3 lysosomal/endosomal transmembrane protein, battenin)
- CLSTN1 (calsyntenin 1)
- CNPY2 (canopy FGF signaling regulator 2)
- COLGALT2 (collagen beta(1-O)galactosyltransferase 2)
- COPE (coat protein complex I subunit epsilon)
- COPZ1 (coat protein complex I subunit zeta 1)
- CRB1 (crumbs cell polarity complex component 1)
- CST5 (cystatin D)
- CYP1A1 (cytochrome P450 family 1 subfamily A member 1)
- DBP (D-box binding PAR bZIP transcription factor)
- DFFB (DNA fragmentation factor subunit beta)
- DNM1 (dynamin 1)
- DSP (desmoplakin)
- EEA1 (early endosome antigen 1)
- EED (embryonic ectoderm development)
- EID1 (EP300 interacting inhibitor of differentiation 1)
- ELAC2 (elaC ribonuclease Z 2)
- ELK4 (ETS transcription factor ELK4)
- EPS8 (EGFR pathway substrate 8, signaling adaptor)
- ERAP1 (endoplasmic reticulum aminopeptidase 1)
- ESRRA (estrogen related receptor alpha)
- FBXL12 (F-box and leucine rich repeat protein 12)
- FKBP14 (FKBP prolyl isomerase 14)
- GABRA6 (gamma-aminobutyric acid type A receptor subunit alpha6)
- GABRG2 (gamma-aminobutyric acid type A receptor subunit gamma2)
- GABRR2 (gamma-aminobutyric acid type A receptor subunit rho2)
- GAPVD1 (GTPase activating protein and VPS9 domains 1)
- GUCY1A2 (guanylate cyclase 1 soluble subunit alpha 2)
- HAUS7 (HAUS augmin like complex subunit 7)
- HNRNPL (heterogeneous nuclear ribonucleoprotein L)
- HTR3A (5-hydroxytryptamine receptor 3A)
- IKBKB (inhibitor of nuclear factor kappa B kinase subunit beta)
- IKBKE (inhibitor of nuclear factor kappa B kinase subunit epsilon)
- ITGB3 (integrin subunit beta 3)
- KCNA6 (potassium voltage-gated channel subfamily A member 6)
- LINC00574 (long independently transcribed non-coding RNA 574)
- LRRC15 (leucine rich repeat containing 15)
- MTNAP1 (mitochondrial nucleoid associated protein 1)
- MYO1F (myosin IF)
- NPBWR2 (neuropeptides B and W receptor 2)
- NR2F6 (nuclear receptor subfamily 2 group F member 6)
- NTRK2 (neurotrophic receptor tyrosine kinase 2)
- PIN1 (peptidylprolyl cis/trans isomerase, NIMA-interacting 1)
- PMP22 (peripheral myelin protein 22)
- PMPCA (peptidase, mitochondrial processing subunit alpha)
- PNKP (polynucleotide kinase 3'-phosphatase)
- PNLIPRP2 (pancreatic lipase related protein 2 (gene/pseudogene))
- POP4 (POP4 ribonuclease P/MRP subunit)
- RARB (retinoic acid receptor beta)
- RUVBL1 (RuvB like AAA ATPase 1)
- ST3GAL6 (ST3 beta-galactoside alpha-2,3-sialyltransferase 6)
- STAT5B (signal transducer and activator of transcription 5B)
- STX1A (syntaxin 1A)
- TGFBR2 (transforming growth factor beta receptor 2)
- TIMM17B (translocase of inner mitochondrial membrane 17B)
- TJP1 (tight junction protein 1)
- YME1L1 (YME1 like 1 ATPase)
- ZNF821 (zinc finger protein 821)
